Gene list: Pentamidine (isethionate)_SW 900
Species: Homo sapiens
Database: Harmonizome dataset Tahoe Therapeutics Tahoe 100M Perturbation Atlas
Description: Pentamidine (isethionate) perturbation in SW 900 cell line (Tahoe Therapeutics)
Set type: drug perturbation
Association: gene-drug perturbation associations by differential expression of gene following drug perturbation
Measurement: gene expression by RNA-seq

Increased expression (100):
- B2M (beta-2-microglobulin)
- VIM (vimentin)
- PTMA (prothymosin alpha)
- CXCL8 (C-X-C motif chemokine ligand 8)
- TMSB10 (thymosin beta 10)
- TMSB4X (thymosin beta 4 X-linked)
- HSP90AB1 (heat shock protein 90 alpha family class B member 1)
- RPL37A (ribosomal protein L37a)
- TPT1 (tumor protein, translationally-controlled 1)
- HLA-B (major histocompatibility complex, class I, B)
- RPS12 (ribosomal protein S12)
- VCL (vinculin)
- RPS8 (ribosomal protein S8)
- RPL31 (ribosomal protein L31)
- FTL (ferritin light chain)
- TBC1D8 (TBC1 domain family member 8)
- KCNMA1 (potassium calcium-activated channel subfamily M alpha 1)
- PLIN2 (perilipin 2)
- PRELID2 (PRELI domain containing 2)
- MT2A (metallothionein 2A)
- HNRNPH1 (heterogeneous nuclear ribonucleoprotein H1)
- S100A10 (S100 calcium binding protein A10)
- IFI6 (interferon alpha inducible protein 6)
- IER3 (immediate early response 3)
- SPDYA (speedy/RINGO cell cycle regulator family member A)
- RPS29 (ribosomal protein S29)
- RPL19 (ribosomal protein L19)
- RPL23 (ribosomal protein L23)
- RABGEF1 (RAB guanine nucleotide exchange factor 1)
- RPS3 (ribosomal protein S3)
- INTS6 (integrator complex subunit 6)
- GRB10 (growth factor receptor bound protein 10)
- RPL26 (ribosomal protein L26)
- RPLP1 (ribosomal protein lateral stalk subunit P1)
- RPL12 (ribosomal protein L12)
- GBE1 (1,4-alpha-glucan branching enzyme 1)
- RPL9 (ribosomal protein L9)
- IFI27 (interferon alpha inducible protein 27)
- HILPDA (hypoxia inducible lipid droplet associated)
- RPL35A (ribosomal protein L35a)
- HSP90AA1 (heat shock protein 90 alpha family class A member 1)
- RPS23 (ribosomal protein S23)
- ANGPTL4 (angiopoietin like 4)
- EEF1D (eukaryotic translation elongation factor 1 delta)
- HLA-A (major histocompatibility complex, class I, A)
- GNAS (GNAS complex locus)
- RPS21 (ribosomal protein S21)
- RPS17 (ribosomal protein S17)
- POLR2A (RNA polymerase II subunit A)
- RRBP1 (ribosome binding protein 1)
- RPS19 (ribosomal protein S19)
- CALM1 (calmodulin 1)
- RPS27A (ribosomal protein S27a)
- RPS27 (ribosomal protein S27)
- ATP1B1 (ATPase Na+/K+ transporting subunit beta 1)
- RPL11 (ribosomal protein L11)
- BLZF1 (basic leucine zipper nuclear factor 1)
- LIMCH1 (LIM and calponin homology domains 1)
- RAB7A (RAB7A, member RAS oncogene family)
- RPL5 (ribosomal protein L5)
- SQSTM1 (sequestosome 1)
- CALR (calreticulin)
- CD55 (CD55 molecule (Cromer blood group))
- RPL34 (ribosomal protein L34)
- SEC61G (SEC61 translocon subunit gamma)
- ENO2 (enolase 2)
- UQCRB (ubiquinol-cytochrome c reductase binding protein)
- FLNB (filamin B)
- RPS24 (ribosomal protein S24)
- RAD51B (RAD51 paralog B)
- COXFA4L3 (cytochrome c oxidase associated subunit FA4L3)
- TPM4 (tropomyosin 4)
- RPS11 (ribosomal protein S11)
- AEBP2 (AE binding protein 2)
- ERRFI1 (ERBB receptor feedback inhibitor 1)
- RPL36AL (ribosomal protein L36a like)
- PTPRF (protein tyrosine phosphatase receptor type F)
- HNRNPA2B1 (heterogeneous nuclear ribonucleoprotein A2/B1)
- RPL36 (ribosomal protein L36)
- GFPT1 (glutamine--fructose-6-phosphate transaminase 1)
- TOMM20 (translocase of outer mitochondrial membrane 20)
- TMED9 (transmembrane p24 trafficking protein 9)
- RACK1 (receptor for activated C kinase 1)
- MBD5 (methyl-CpG binding domain protein 5)
- RPL13A (ribosomal protein L13a)
- RPLP2 (ribosomal protein lateral stalk subunit P2)
- LDHA (lactate dehydrogenase A)
- VMP1 (vacuole membrane protein 1)
- BASP1 (brain abundant membrane attached signal protein 1)
- RPL28 (ribosomal protein L28)
- RPL37 (ribosomal protein L37)
- RPS10 (ribosomal protein S10)
- PGK1 (phosphoglycerate kinase 1)
- RPL32 (ribosomal protein L32)
- RPL8 (ribosomal protein L8)
- RPL14 (ribosomal protein L14)
- FUS (FUS DNA/RNA binding protein)
- RPS14 (ribosomal protein S14)
- PDE10A (phosphodiesterase 10A)
- MCL1 (MCL1 apoptosis regulator, BCL2 family member)

Decreased expression (100):
NAMPT, PTGS2, FN1, ITGA2, ITGA1, FNDC3B, NRG1, AHR, TMEM156, TRIO, CLTC, TXNIP, GPCPD1, OSMR, TMEM165, SFTPA2, PLEKHA5, ARHGEF12, KMT2E, NRP1, ANKRD28, ELL2, P4HA1, CANX, PTK2,
HIF1A, GOLT1B, YWHAZ, ABCA1, CD44, GAPDH, MAP1B, CDCP1, SMAD3, UGCG, EXT1, DOCK5, EPS8, CRIM1, MCTP2, ETV1, NEK7, SPTBN1, KLHL5, ERBIN, NIPBL, RUNX2, UBE2K, RICTOR, TFPI2,
JMJD1C, CENPF, PRRC2C, ASH1L, HNRNPU, PUM2, MKLN1, ETV6, BICD1, ASPM, VEGFA, IL6ST, SNX9, PHLDA1, PLOD2, WAC, ETNK1, SPAG9, DENND5B, RBM39, NFKB1, PAPOLA, CDC73, MAP4K5, FAM168B,
NPM1, ZFR, RO60, HMGA2, CAB39, APBB2, GALNT2, HERC4, SEPTIN9, UBC, SRPK2, AP2B1, DCBLD2, CTNND1, PDE4D, FRY, ERO1A, RBPJ, FOXP1, APP, NUP58, VPS13B, MBNL1, APLP2, MAP3K5
